CPC014 MCF7 6H-BRD-K10906552-10.0
Homo sapiens, Enrichr library LINCS L1000 Chem Pert

Set type: genes differentially expressed after treatment with a drug or compound
Resource: https://clue.io/

Up-regulated or higher (18):
AKAP8L, AP2S1, ASPN, ATP6V1E1, CAPN10, CCND2, CDYL, CENPC, CNPY3, DICER1, EML3, GOLGA2, HMBS, HSPH1, IMPG1, PIP4K2C, PTK2B, ZNF586

Down-regulated or lower (16):
- ADAMTS7 (ADAM metallopeptidase with thrombospondin type 1 motif 7)
- ALOX5AP (arachidonate 5-lipoxygenase activating protein)
- ARID5B (AT-rich interaction domain 5B)
- BBS4 (Bardet-Biedl syndrome 4)
- CD3E (CD3 epsilon subunit of T-cell receptor complex)
- DYRK1B (dual specificity tyrosine phosphorylation regulated kinase 1B)
- GFPT2 (glutamine--fructose-6-phosphate transaminase 2)
- GPD2 (glycerol-3-phosphate dehydrogenase 2)
- IGF2R (insulin like growth factor 2 receptor)
- MNAT1 (MNAT1 component of CDK activating kinase)
- NALF2 (NALCN channel auxiliary factor 2)
- NPY (neuropeptide Y)
- NT5DC2 (5'-nucleotidase domain containing 2)
- RSRP1 (arginine and serine rich protein 1)
- SMNDC1 (survival motor neuron domain containing 1)
- ZNF821 (zinc finger protein 821)
